paclitaxel-1959
Homo sapiens, Harmonizome dataset CMAP Signatures of Differentially Expressed Genes for Small Molecules

Set type: small molecule perturbation
Association: gene-small molecule associations by differential expression of gene following small molecule perturbation
Measurement: gene expression by microarray

Increased expression (100):
AAK1, ACAA2, ACBD4, ACLY, ADISSP, ADM2, ANKZF1, ANXA6, ATAD2, ATXN7L3B, AVPR1B, BBLN, BCL7B, BLVRA, C1orf159, CDC42EP1, CDC5L, CDYL, CHST3, CIZ1, CLIP2, COPE, CST3, DGUOK, DUS2,
DUSP6, ENSA, EPHB4, EPS8L1, ESRRA, FAM20B, FBXO42, GADD45B, GADD45GIP1, GIT2, GMPPB, GSTZ1, HERPUD1, HSF1, HSPG2, KLF6, KLHDC10, LAMP1, LDAF1, LDLR, LTBP3, LTBR, MRPS34, MYL9, NBL1,
NOL3, NUDT2, OPLAH, PARVA, PBX2, PCSK7, PDK2, PDLIM4, PHF20, PIEZO1, PIGR, PIN1, PLAA, PLEKHO2, PLXNB2, PPP1R10, PREP, PXN, PYCR3, QTRT1, RAD50, RBM10, RBM47, RUSC2, RUSF1,
RXRA, SHMT1, SLC25A14, SLC38A7, SMIM8, SQLE, STBD1, SURF2, TAPBP, TCP11L1, TGFBRAP1, TMED2, TMPO, TNFAIP1, TNNT1, TRABD, TRAPPC12, TRIM29, TSPYL2, TTLL4, USE1, USF2, XRCC1, YBX3, ZNF609

Decreased expression (97):
- LGR4 (leucine rich repeat containing G protein-coupled receptor 4)
- ISCU (iron-sulfur cluster assembly enzyme)
- CHORDC1 (cysteine and histidine rich domain containing 1)
- TMEM165 (transmembrane protein 165)
- GTF2F2 (general transcription factor IIF subunit 2)
- ATP11B (ATPase phospholipid transporting 11B (putative))
- ENTPD3 (ectonucleoside triphosphate diphosphohydrolase 3)
- PRMT3 (protein arginine methyltransferase 3)
- SELP (selectin P)
- OSTM1 (osteoclastogenesis associated transmembrane protein 1)
- TPCN1 (two pore segment channel 1)
- IRS1 (insulin receptor substrate 1)
- UBE2W (ubiquitin conjugating enzyme E2 W)
- NAP1L2 (nucleosome assembly protein 1 like 2)
- LACTB2 (lactamase beta 2)
- MAP4K3 (mitogen-activated protein kinase kinase kinase kinase 3)
- H2BC4 (H2B clustered histone 4)
- WDR82 (WD repeat domain 82)
- CBX3 (chromobox 3)
- USP6 (ubiquitin specific peptidase 6)
- MEX3C (mex-3 RNA binding family member C)
- EPM2AIP1 (EPM2A interacting protein 1)
- PRPF38B (pre-mRNA processing factor 38B)
- MED23 (mediator complex subunit 23)
- RAD51AP1 (RAD51 associated protein 1)
- UBE2V2 (ubiquitin conjugating enzyme E2 V2)
- GIN1 (gypsy retrotransposon integrase 1)
- AIRIM (AFG2 interacting ribosome maturation factor)
- ARFGAP3 (ARF GTPase activating protein 3)
- MX1 (MX dynamin like GTPase 1)
- SLC25A24 (solute carrier family 25 member 24)
- NUCB2 (nucleobindin 2)
- CDC73 (cell division cycle 73)
- FAM50B (family with sequence similarity 50 member B)
- DCPH1 (damage control phosphatase 1)
- GNAI1 (G protein subunit alpha i1)
- APPL1 (adaptor protein, phosphotyrosine interacting with PH domain and leucine zipper 1)
- PRELID3B (PRELI domain containing 3B)
- MAD2L1 (mitotic arrest deficient 2 like 1)
- PLA2G12A (phospholipase A2 group XIIA)
- ECT2 (epithelial cell transforming 2)
- ZNF184 (zinc finger protein 184)
- SH3YL1 (SH3 and SYLF domain containing 1)
- CCDC6 (coiled-coil domain containing 6)
- ISOC1 (isochorismatase domain containing 1)
- PKD2 (polycystin 2, transient receptor potential cation channel)
- ACTL6A (actin like 6A)
- PTX3 (pentraxin 3)
- WASF1 (WASP family member 1)
- ZNF302 (zinc finger protein 302)
- CISH (cytokine inducible SH2 containing protein)
- RLIG1 (RNA 5'-phosphate and 3'-OH ligase 1)
- GNG10 (G protein subunit gamma 10)
- IFT57 (intraflagellar transport 57)
- NAA50 (N-alpha-acetyltransferase 50, NatE catalytic subunit)
- FPGT (fucose-1-phosphate guanylyltransferase)
- MRPL19 (mitochondrial ribosomal protein L19)
- UBXN2B (UBX domain protein 2B)
- ASB13 (ankyrin repeat and SOCS box containing 13)
- E2F8 (E2F transcription factor 8)
- DIP2A (DIP2 acetate--CoA ligase A)
- ANPEP (alanyl aminopeptidase, membrane)
- RPAP3 (RNA polymerase II associated protein 3)
- ENTR1 (endosome associated trafficking regulator 1)
- RPRD1A (regulation of nuclear pre-mRNA domain containing 1A)
- PIK3C2A (phosphatidylinositol-4-phosphate 3-kinase catalytic subunit type 2 alpha)
- FAM3C (FAM3 metabolism regulating signaling molecule C)
- POTEKP (POTE ankyrin domain family member K, pseudogene)
- SNX10 (sorting nexin 10)
- TRPS1 (transcriptional repressor GATA binding 1)
- RINT1 (RAD50 interactor 1)
- TAF15 (TATA-box binding protein associated factor 15)
- MINDY3 (MINDY lysine 48 deubiquitinase 3)
- EIF2AK3 (eukaryotic translation initiation factor 2 alpha kinase 3)
- OGFRL1 (opioid growth factor receptor like 1)
- CPOX (coproporphyrinogen oxidase)
- NEMF (nuclear export mediator factor)
- KLF10 (KLF transcription factor 10)
- ZBTB24 (zinc finger and BTB domain containing 24)
- UBA2 (ubiquitin like modifier activating enzyme 2)
- COL4A5 (collagen type IV alpha 5 chain)
- ADAT1 (adenosine deaminase tRNA specific 1)
- DMXL1 (Dmx like 1)
- LGMN (legumain)
- GLB1L2 (galactosidase beta 1 like 2)
- AHR (aryl hydrocarbon receptor)
- ZNF85 (zinc finger protein 85)
- ZNF189 (zinc finger protein 189)
- ACAP2 (ArfGAP with coiled-coil, ankyrin repeat and PH domains 2)
- TSPAN13 (tetraspanin 13)
- LIN7C (lin-7 cell polarity scaffold C)
- NAA16 (N-alpha-acetyltransferase 16, NatA auxiliary subunit)
- TOB1 (transducer of ERBB2, 1)
- THAP7 (THAP domain containing 7)
- SDHAF3 (succinate dehydrogenase complex assembly factor 3)
- JADE3 (jade family PHD finger 3)
- CHUK (component of inhibitor of nuclear factor kappa B kinase complex)
